Organism: Homo sapiens
Source: Harmonizome dataset LINCS L1000 CMAP Signatures of Differentially Expressed Genes for Small Molecules
Set type: small molecule perturbation
Association: gene-small molecule associations by differential expression of gene following small molecule perturbation
Measurement: gene expression by L1000 assay

Increased expression (72):
GRB10, IGLJ3, CDR2L, 1060P11.3, FN1, SNHG32, MAP1B, ALDH1A3, NEBL, IGHD, IGFBP7, F13A1, MBP, ITM2A, TSC22D3, TAGLN, FOSL1, RGS5, MAOA, TPM1, PDZD2, IFI27, IFITM1, HBEGF, PYCR1,
SERPINE1, FSTL1, HACD1, IGLV3-19, TRBC1, PCK2, NUPR1, MBNL2, CCL2, CBS, PDGFC, SLC3A2, PHGDH, PSMB8, HNMT, AKAP12, MOK, SELENOP, PHYH, SLC7A11, ADAMTS1, PYGL, IGKV3-20, DUSP5, GADD45B,
TIPARP, DDX10, GATA6, RIN2, NNMT, KLF6, ADIRF, TNPO1, WT1, PRUNE2, F3, GBP1, PTX3, ENPP2, EGFR, PEBP1, SHMT2, CD81, PSAT1, XIST, PSD3, ALDH2

Decreased expression (37):
MMP9 KIF20A PROM1 ROBO1 CHI3L1 HES1 PERP TENT5A DPP4 BNIP3 EMP2 SCGB1D2 CBR3 FASTKD5 GALNT6 PDE4B SFTPA2 PRKAR2B MMP12 RFX5 SPTSSA ACAT2 SCNN1A PPBP LPCAT1
WIF1 CCND3 VCAN CEMIP2 OLFM1 RRM1 CCNF ASCL1 ADGRL1 OSBPL10 TMEM158 MDFIC

Gene set: BRD-K83194053_4-(2-(6-chloroquinazolin-4-ylamino)ethyl)phenol CU-00000000029-2_A549_24.0_h_10.0_um
